# Berbamine (dihydrochloride)_SW 1271

Organism: Homo sapiens
Source: Harmonizome dataset Tahoe Therapeutics Tahoe 100M Perturbation Atlas
Set type: drug perturbation
Association: gene-drug perturbation associations by differential expression of gene following drug perturbation
Measurement: gene expression by RNA-seq

Berbamine (dihydrochloride) perturbation in SW 1271 cell line (Tahoe Therapeutics)

Increased expression (100):
- HSP90AB1 (heat shock protein 90 alpha family class B member 1)
- PKM (pyruvate kinase M1/2)
- VIM (vimentin)
- PITPNC1 (phosphatidylinositol transfer protein cytoplasmic 1)
- AGAP1 (ArfGAP with GTPase domain, ankyrin repeat and PH domain 1)
- CSNK1A1 (casein kinase 1 alpha 1)
- ITGA2 (integrin subunit alpha 2)
- MACF1 (microtubule actin crosslinking factor 1)
- RTN4 (reticulon 4)
- NAV2 (neuron navigator 2)
- KIF5B (kinesin family member 5B)
- ENO1 (enolase 1)
- MSN (moesin)
- UACA (uveal autoantigen with coiled-coil domains and ankyrin repeats)
- POTEF (POTE ankyrin domain family member F)
- PBX3 (PBX homeobox 3)
- INSIG1 (insulin induced gene 1)
- ARIH1 (ariadne RBR E3 ubiquitin protein ligase 1)
- TOP2A (DNA topoisomerase II alpha)
- SLC2A3 (solute carrier family 2 member 3)
- RSF1 (remodeling and spacing factor 1)
- FNDC3B (fibronectin type III domain containing 3B)
- MKI67 (marker of proliferation Ki-67)
- PPFIBP1 (PPFIB scaffold protein 1)
- HNRNPA2B1 (heterogeneous nuclear ribonucleoprotein A2/B1)
- PCCA (propionyl-CoA carboxylase subunit alpha)
- PYGL (glycogen phosphorylase L)
- LMO7 (LIM domain 7)
- ESYT2 (extended synaptotagmin 2)
- ERO1A (endoplasmic reticulum oxidoreductase 1 alpha)
- SLC38A2 (solute carrier family 38 member 2)
- MAP1B (microtubule associated protein 1B)
- KDM2A (lysine demethylase 2A)
- NUP58 (nucleoporin 58)
- BABAM2 (BRISC and BRCA1 A complex member 2)
- EPAS1 (endothelial PAS domain protein 1)
- BIRC3 (baculoviral IAP repeat containing 3)
- NFAT5 (nuclear factor of activated T cells 5)
- FNIP1 (folliculin interacting protein 1)
- CTNNA1 (catenin alpha 1)
- KIF2A (kinesin family member 2A)
- GBE1 (1,4-alpha-glucan branching enzyme 1)
- RAD23B (RAD23 nucleotide excision repair protein B)
- LOC102724023 (glutamine amidotransferase class 1 domain containing 3B)
- ZNF292 (zinc finger protein 292)
- NCKAP1 (NCK associated protein 1)
- ASAP1 (ArfGAP with SH3 domain, ankyrin repeat and PH domain 1)
- YWHAZ (tyrosine 3-monooxygenase/tryptophan 5-monooxygenase activation protein zeta)
- CENPF (centromere protein F)
- SEPTIN2 (septin 2)
- RB1CC1 (RB1 inducible coiled-coil 1)
- PABPC1 (poly(A) binding protein cytoplasmic 1)
- CEP250 (centrosomal protein 250)
- HNRNPDL (heterogeneous nuclear ribonucleoprotein D like)
- HIVEP2 (HIVEP zinc finger 2)
- AKAP12 (A-kinase anchoring protein 12)
- PCBP2 (poly(rC) binding protein 2)
- PICALM (phosphatidylinositol binding clathrin assembly protein)
- CD44 (CD44 molecule (IN blood group))
- DIAPH3 (diaphanous related formin 3)
- TNKS (tankyrase)
- CXCL8 (C-X-C motif chemokine ligand 8)
- USP3 (ubiquitin specific peptidase 3)
- SET (SET nuclear proto-oncogene)
- AKAP13 (A-kinase anchoring protein 13)
- TAOK1 (TAO kinase 1)
- HNRNPR (heterogeneous nuclear ribonucleoprotein R)
- SLCO4A1 (solute carrier organic anion transporter family member 4A1)
- MAML3 (mastermind like transcriptional coactivator 3)
- KTN1 (kinectin 1)
- NUMA1 (nuclear mitotic apparatus protein 1)
- TNRC6A (trinucleotide repeat containing adaptor 6A)
- CEP295 (centrosomal protein 295)
- IQGAP1 (IQ motif containing GTPase activating protein 1)
- PEAK1 (pseudopodium enriched atypical kinase 1)
- MCTP1 (multiple C2 and transmembrane domain containing 1)
- ASH1L (ASH1 like histone lysine methyltransferase)
- CDCP1 (CUB domain containing protein 1)
- ANKIB1 (ankyrin repeat and IBR domain containing 1)
- EIF4G2 (eukaryotic translation initiation factor 4 gamma 2)
- GAN (gigaxonin)
- UTRN (utrophin)
- HMGCS1 (3-hydroxy-3-methylglutaryl-CoA synthase 1)
- TPI1 (triosephosphate isomerase 1)
- B2M (beta-2-microglobulin)
- PTMS (parathymosin)
- DNAJC5 (DnaJ heat shock protein family (Hsp40) member C5)
- CCDC88A (coiled-coil and HOOK domain protein 88A)
- GIGYF2 (GRB10 interacting GYF protein 2)
- ATXN1 (ataxin 1)
- G3BP1 (G3BP stress granule assembly factor 1)
- ALS2 (alsin Rho guanine nucleotide exchange factor ALS2)
- NUCB2 (nucleobindin 2)
- TBC1D8 (TBC1 domain family member 8)
- ARID2 (AT-rich interaction domain 2)
- RIMKLB (ribosomal modification protein rimK like family member B)
- WAC (WW domain containing adaptor with coiled-coil)
- ELP2 (elongator acetyltransferase complex subunit 2)
- IGFBP3 (insulin like growth factor binding protein 3)
- HNRNPM (heterogeneous nuclear ribonucleoprotein M)

Decreased expression (100):
PHLDB2, TPT1, DSCAM, TMSB10, SMYD3, OSMR, TRIO, INTS6, FUS, GNAS, NAMPT, RPL4, MBD5, VCL, HSPA5, EGR1, HSP90B1, RPLP1, NCEH1, ZC3H13, RPL35A, RBM39, DDX5, AHNAK, CLIP1,
RPL37, CEP290, ZC3HAV1, RABGEF1, TTC3, ERRFI1, ZBTB44, GAPDH, DLGAP4, RDX, LRRC49, TGFBR2, CRIM1, IARS1, LRRFIP2, TBL1X, FBXL2, NEDD4, DENND1A, REV3L, KLF7, ZC3H12B, PLEKHB2, SERPINB6, PPFIA1,
SEMA4B, NOP58, GCC2, SRGAP1, ZNF644, NABP1, STRBP, IGF2R, NUP98, SLC35F3, FER, ANKRD12, CBFA2T2, TAS2R14, NMT1, PDE8A, GPATCH8, CYTH1, ARHGAP5, IER3, CCAR1, H1-0, MDGA2, MRC2, KHDRBS1,
HDLBP, LARS1, KANSL1, RPL30, EIF4A1, RAD18, CIRSR, HNRNPH1, NEDD4L, PAN3, STRN3, SUMF1, NAP1L1, JMJD1C, RPS6KA2, NFE2L2, IMMP2L, RAB1A, RPL19, SOD2, DHRS7B, RPL6, TCF25, FMNL2, BCKDHB
